titanium dioxide mus musculus gpl1261 non-pregnant gds2878 chdir
Mus musculus, Enrichr library Drug Perturbations from GEO 2014

Study: GDS2878
Set type: genes differentially expressed after treatment with a drug or compound
Resource: http://www.ncbi.nlm.nih.gov/geo/

Up-regulated or higher (170):
A130040M12Rik, LOC100044627, Rpl27a, Rplp0, Rps15, Snrpe, Cbx3, Uqcrc1, Jund, Rpl27, Fabp5, Rps28, Rpsa, Serbp1, Btg1, Rpl37rt, Rpl41, Atp5pd, Ino80, Hnrnpa2b1, Cstb, Scgb3a2, Cox6c, Chchd2, Dntt,
Actc1, Pgrmc1, Tmsb4x, Mt4, Lasp1, Thy1, Zfp526, Eif4g2, Impdh2, Rpl38, 1420172_AT, Myl7, Ces1d, Atp5mf, Cd24a, Stk4, Serinc3, Mpc1, Cox5a, BC094435, Thrsp, Serf2, Tcrb-J, Gm12191, Ddr1,
Mal2, LOC665506, Rad21, Tmsb10, Eif5a, Cryab, Rps7, Prss16, Krt13, Ets1, Txnip, Hsp90aa1, Rbm3, Akr1a1, Eef1b2, Arf1, Clic5, Ddit4, Ubb-ps, Dbi, Rps8, Inmt, Atp5pb, Cox7c, Calcrl,
Rps15a, Rps27l, Rps29, Rps18, Dctn6, Atp5f1b, Tagln2, Tnnt2, Adipoq, Gsto1, GM3601, Cox4i1, Rpl21, Ndufs8, Ube2d2a, Ccr9, Vim, Rpl23, Dlc1, Rps10, Rpl31-ps17, Satb1, Ca3, Ran, Atp2a2,
Eno1b, Rps13-ps5, Fth1, Rpl18, Gsn, Nap1l1, Acly, Hadhb, Rpl36a, Ighm, Cox7a2, Ctsl, Ndufs2, Gpx4, Bgn, Uba52, Rpl13, Hmgn2-ps1, Rpl11, Ccni, Rps3a2, Rag1, Hnrnpk, Rps21, Eif3i,
Atp6v0c, Rps20, Rpl35, Aco2, Me1, Cox5b, Rpl36, Cox6a1, Cdh1, Gm3150, Myh6, Srsf1, Rpl22, Rpl26, Tkt, Tcf7, H2ac23, Myl4, Mdh1, Rpl13a, Rpl24, Igkv8-30, Bpifa1, Rps12-ps24, Acta1,
Rps17, Aldoa, Cycs, Lck, Npm1, Tomm20, Ywhaz, Ddx5, Rpl31, Rplp1, Fasn, Ywhae, Gm16409, Gapdh, Rps27a, Igkv6-23, Rps24, Krt4, Nptn, Calm1

Down-regulated or lower (211):
Timp3, Itga8, Sparc, Slc44a2, Ppp2r1a, Actb, Macf1, Tead1, Pakap, Pebp1, Xist, Samhd1, Plpp3, Cldn5, Spin1, Cemip2, Tmt1a2, Nherf2, Sptbn1, Pecam1, Arhgef12, Oaz1, Ptprb, Lpp, Ctsh,
Ctdsp2, Tcf21, Laptm4b, BB534298, Cnn3, Myadm, Morf4l2, Lyve1, Glg1, Cdc50a, Mapre2, Myl12b, Slc3a2, Tnks2, Vamp3, Ctsc, Lyz1, Vdac1, B230219D22Rik, Elovl5, AV024133, Slc10a6, Clic4, Ptprm, Rbms1,
Lims1, Xbp1, 2610005L07Rik, Fdx1, Snrk, Palld, S100a8, Ly6a, Cyyr1, Hpcal1, Pkd2, Iqgap1, Ywhaq, Morf4l1, Fbxw11, Rbx1, Nucks1, Cav2, Wasf2, AY036118, Antxr1, Laptm4a, Marchf6, Lpcat1, Tspan7,
Marcks, Tgfbr3, Kitl, Aplp2, Snurf, Tns1, Crispld2, Ctnna1, Sgms1, Fmo1, Csrp1, Fn1, Chmp5, Hax1, Sec14l1, Muc1, Klf7, Fam120a, Tox2, Zfp622, Kxd1, Nfe2l1, Podxl, Ldb2, Dusp6,
Snap47, Pdzd2, Efemp1, Igfbp4, Atp8a1, Cttn, Fmo2, Cldn18, App, Atp1b1, Phf3, Stt3b, Ywhab, Klf9, Qki, Cntd1, Arln, Cyb5r3, Cdk16, Trib2, Hspb1, Tmem176a, Scgb3a1, Acer2, Mid1ip1,
Ankrd40, Egfl7, Cxcl12, Mprip, Marveld1, Hspa5, S1pr1, Tmt1a, Malat1, Hbb-bs, Morf4l1-ps1, Tmcc2, Lamtor1, Cd93, Myh9, Psmd11, Sf1, Tmed2, Rps6-ps4, Ctss, Mtpn, Adgrg6, Pitpnc1, Hadh, GM20309,
Gorasp2, Tsc22d1, Aplnr, Chi3l1, Eps15, Atp6ap1, Notch1, S100a16, Ramp2, Esam, Adgrf5, Rtn4, Rbms3, Serping1, Rapgef5, Rnf145, Tgm2, Tmt1a3, Rabac1, Itgb1, Atp6ap2, Nrp1, Ltbp4, Cnn2, Lcn2,
Anxa5, Cttnbp2nl, Ccn2, Csnk1d, Npc2, Hmgcs1, Neat1, Foxf1, Tnrc6a, Tsc22d3, Cfl1, Lamp2, Ubc, Ccl6, Cnbp, Lamp3, H2-D1, Cavin2, Enpep, Ctnnb1, Mcf2l, H2-K1, Fbxw8, Pacsin2, Mcl1,
Hsd17b11, Gm4354, Grn, Nfkbia, Sox18, Grb10, 1200016E24RIK, Rac1, Cyth3, Cd9, H2-L
